Organism: Homo sapiens
Source: Harmonizome dataset Tahoe Therapeutics Tahoe 100M Perturbation Atlas
Set type: drug perturbation
Association: gene-drug perturbation associations by differential expression of gene following drug perturbation
Measurement: gene expression by RNA-seq

Increased expression (100):
COL6A3, SOD2, DCBLD2, HSP90AB1, VEGFA, MYH9, IGFN1, HUWE1, APLP2, GBE1, MSN, HNRNPA2B1, EEF1A1, EEF2, KCNMA1, HDAC9, HIVEP2, TPM3, PPP1R15A, ZSWIM6, SFPQ, EPB41L2, ZMIZ1, STC2, DST,
PABPC1, SPTBN1, HELZ, CEP250, NAV2, PDE10A, RPS2, TRIP12, ABTB2, ADM, VMP1, NR3C1, EDIL3, GLS2, PCBP2, PICALM, INTS6, HNRNPU, UBA6, ERO1A, RBFOX2, SPTAN1, ETS1, PSD3, DNAJC5,
CORO1C, EFNA5, GTPBP2, NFE2L1, FAM120A, PPARD, KDM6A, CRYBG3, TNIP1, YTHDC1, COL5A1, USP9X, AHR, CRIM1, SPAG9, CRY1, BRD4, TBC1D8, ANKS1B, ANKRD36, NEDD4L, PTPRJ, ARRDC3, KYNU, ANO6,
CCNL1, CANX, HNRNPA1, EEF1G, AHNAK, RBM33, WWTR1, ANKRD36B, HSPA9, NOTCH2, OGT, XRN2, GANAB, TAF1, CPEB4, CPEB2, TNS3, KPNA4, RPS18, CUL3, TFG, PFKFB3, FXR1, EWSR1, HSPA8

Decreased expression (100):
- VIM (vimentin)
- TMSB10 (thymosin beta 10)
- FTL (ferritin light chain)
- GAPDH (glyceraldehyde-3-phosphate dehydrogenase)
- IER3 (immediate early response 3)
- HLA-B (major histocompatibility complex, class I, B)
- MARCKS (myristoylated alanine rich protein kinase C substrate)
- ZMYND8 (zinc finger MYND-type containing 8)
- SPARC (secreted protein acidic and cysteine rich)
- NDRG1 (N-myc downstream regulated 1)
- TPT1 (tumor protein, translationally-controlled 1)
- RPS24 (ribosomal protein S24)
- RPLP1 (ribosomal protein lateral stalk subunit P1)
- PTMA (prothymosin alpha)
- PNRC1 (proline rich nuclear receptor coactivator 1)
- MT2A (metallothionein 2A)
- FRMD4A (FERM domain containing 4A)
- IFIT3 (interferon induced protein with tetratricopeptide repeats 3)
- IGFBP3 (insulin like growth factor binding protein 3)
- BASP1 (brain abundant membrane attached signal protein 1)
- NAMPT (nicotinamide phosphoribosyltransferase)
- BTG1 (BTG anti-proliferation factor 1)
- TMSB4X (thymosin beta 4 X-linked)
- SLC38A1 (solute carrier family 38 member 1)
- PGK1 (phosphoglycerate kinase 1)
- EGR1 (early growth response 1)
- COL1A1 (collagen type I alpha 1 chain)
- GNAS (GNAS complex locus)
- HLA-E (major histocompatibility complex, class I, E)
- PLIN2 (perilipin 2)
- RPS4X (ribosomal protein S4 X-linked)
- CD44 (CD44 molecule (IN blood group))
- SFRP1 (secreted frizzled related protein 1)
- CTSD (cathepsin D)
- RPL36A (ribosomal protein L36a)
- RPL32 (ribosomal protein L32)
- P4HA2 (prolyl 4-hydroxylase subunit alpha 2)
- LOC112694756 (uncharaterized LOC112694756)
- ACTG1 (actin gamma 1)
- CDH13 (cadherin 13)
- RPL31 (ribosomal protein L31)
- RPL19 (ribosomal protein L19)
- ENO1 (enolase 1)
- ACSL4 (acyl-CoA synthetase long chain family member 4)
- EIF1 (eukaryotic translation initiation factor 1)
- RPLP2 (ribosomal protein lateral stalk subunit P2)
- RPS6 (ribosomal protein S6)
- RPL23 (ribosomal protein L23)
- RPL35A (ribosomal protein L35a)
- SCD (stearoyl-CoA desaturase)
- VDAC1 (voltage dependent anion channel 1)
- FN1 (fibronectin 1)
- FTH1 (ferritin heavy chain 1)
- GLIS3 (GLIS family zinc finger 3)
- CAVIN1 (caveolae associated protein 1)
- CTSB (cathepsin B)
- B2M (beta-2-microglobulin)
- RPL11 (ribosomal protein L11)
- TUBB (tubulin beta class I)
- IFITM3 (interferon induced transmembrane protein 3)
- IRF2BP2 (interferon regulatory factor 2 binding protein 2)
- RPL34 (ribosomal protein L34)
- MXI1 (MAX interactor 1, dimerization protein)
- COL1A2 (collagen type I alpha 2 chain)
- RPS19 (ribosomal protein S19)
- RPS23 (ribosomal protein S23)
- RPL7A (ribosomal protein L7a)
- TPM4 (tropomyosin 4)
- IFI16 (interferon gamma inducible protein 16)
- SERPINE1 (serpin family E member 1)
- PAPPA (pappalysin 1)
- IQCJ-SCHIP1 (IQCJ-SCHIP1 readthrough)
- MORF4L2 (mortality factor 4 like 2)
- IQGAP1 (IQ motif containing GTPase activating protein 1)
- ARL4C (ARF like GTPase 4C)
- RACK1 (receptor for activated C kinase 1)
- KDM3A (lysine demethylase 3A)
- UBC (ubiquitin C)
- YWHAZ (tyrosine 3-monooxygenase/tryptophan 5-monooxygenase activation protein zeta)
- RPL38 (ribosomal protein L38)
- NPEPPS (aminopeptidase puromycin sensitive)
- ARFGAP3 (ARF GTPase activating protein 3)
- RPL37 (ribosomal protein L37)
- KHDRBS1 (KH RNA binding domain containing, signal transduction associated 1)
- NRN1 (neuritin 1)
- UBE2B (ubiquitin conjugating enzyme E2 B)
- RPS25 (ribosomal protein S25)
- VCL (vinculin)
- YWHAB (tyrosine 3-monooxygenase/tryptophan 5-monooxygenase activation protein beta)
- AKT3 (AKT serine/threonine kinase 3)
- HMGA2 (high mobility group AT-hook 2)
- KPNB1 (karyopherin subunit beta 1)
- RPLP0 (ribosomal protein lateral stalk subunit P0)
- LOX (lysyl oxidase)
- ARPC2 (actin related protein 2/3 complex subunit 2)
- CD63 (CD63 molecule)
- IGF2R (insulin like growth factor 2 receptor)
- CD2AP (CD2 associated protein)
- GRIN2A (glutamate ionotropic receptor NMDA type subunit 2A)
- PARP14 (poly(ADP-ribose) polymerase family member 14)

Gene set: Quinestrol_SNU-423
Quinestrol perturbation in SNU-423 cell line (Tahoe Therapeutics)
